Organism: Homo sapiens
Source: Enrichr library LINCS L1000 Chem Pert
Set type: genes differentially expressed after treatment with a drug or compound
Resource: https://clue.io/

Up-regulated or higher (2):
ABCA1, ASPN

Down-regulated or lower (15):
- ATP6V0E1 (ATPase H+ transporting V0 subunit e1)
- VIPAS39 (VPS33B interacting protein, apical-basolateral polarity regulator, spe-39 homolog)
- TMEM230 (transmembrane protein 230)
- CFLAR (CASP8 and FADD like apoptosis regulator)
- LDB3 (LIM domain binding 3)
- AKT1 (AKT serine/threonine kinase 1)
- CDKN2D (cyclin dependent kinase inhibitor 2D)
- DNASE2 (deoxyribonuclease 2, lysosomal)
- RPS6 (ribosomal protein S6)
- CEP72 (centrosomal protein 72)
- ENPP1 (ectonucleotide pyrophosphatase/phosphodiesterase 1)
- GJB5 (gap junction protein beta 5)
- CDC14B (cell division cycle 14B)
- CEP135 (centrosomal protein 135)
- HLA-DRA (major histocompatibility complex, class II, DR alpha)

Gene set: CPC001 PC3 24H-jak3 inhibitor i-10.0
